Organism: Homo sapiens
Source: Enrichr library LINCS L1000 Chem Pert
Set type: genes differentially expressed after treatment with a drug or compound
Resource: https://clue.io/

Up-regulated or higher (100):
NCR3, IL22RA1, ATP6V0E1, PTGES, KDM4B, GLUL, CMPK1, APOOL, KLHL26, APOE, PRCP, PRDX1, CYP2A7P1, ABCA4, TMEM106C, LGI1, ATP8A1, APEH, CUL5, FAM135A, EDEM3, CALCRL, HTT, PTGDR, ARHGAP12,
BCL6, IKZF4, SESN1, IGFBP1, SIRT3, CORT, BTBD2, HNRNPH3, JUN, HAUS5, CPNE3, NBR1, ZNF132, HNRNPA3, REEP4, ERG28, RAE1, CCDC144A, MEIS3P1, ARFIP1, ATP5PF, PPP1R17, ZNF821, ADRA2B, NPTN,
LAP3, GNAT1, WSB1, IL16, KATNA1, ASMT, COLGALT2, DNAJC6, CYP1A2, DAPK1, WSB2, KIRREL1, CYTH1, ABAT, PKLR, TRIM13, AKT3, IDH3B, MTMR1, FBLN2, ATP2B1, APOBEC3A, IQGAP1, NRP1, WNT7A,
BAIAP2, FRZB, ZNF83, CHCHD7, CEP164, TBC1D1, ZC3H7B, ITGA8, CDC14A, LDB1, BTF3P11, PARM1, RTN3, MTMR7, TDP2, DLEU2, ATF1, MAP2K2, TIPARP, CRYGB, ATP2B3, IGSF3, ITPR1, ACTL7A, SORBS3

Down-regulated or lower (79):
HSP90B1, C6orf62, CDV3, COG7, DYNLT3, ZNF783, GP9, PLSCR1, SATB1, ADD3, ZNHIT2, CDKN2D, ZSCAN12, XBP1, ABCA6, EIF4EBP1, EED, ZNHIT3, ALDOB, GATA3, ASS1, TP53BP2, CMAS, AGL, ACO2,
API5, IDUA, CARMIL1, SHB, BCAT1, FERMT2, SH3BP5, RAI14, PTGDR2, GAPDH, GARRE1, NR3C1, CIB2, DUSP7, CYP1A1, ABCA5, CAT, AZI2, GP2, ALX3, SNX6, ERLIN1, AP1M2, ATP6V1D, AKT1,
ELK4, CDHR1, CD209, BBLN, AP3S2, CIAO3, CAPZB, BAHD1, ADGRB3, ME2, ADGRE3, MVB12B, EPHA3, ZSCAN16, ANKRA2, PMAIP1, TSPAN4, PROS1, GYS1, HHLA1, ASPHD1, DEPDC5, SLC35F6, EVA1B, ZNHIT6,
ZNF787, ZYX, ZNF79, CCNL2

Gene list: CPC018 A549 24H-betamethasone-10.0
